Set: CPC018 HEPG2 6H-bufalin-10.0
Species: Homo sapiens
Database: Enrichr library LINCS L1000 Chem Pert
Set type: genes differentially expressed after treatment with a drug or compound
Resource: https://clue.io/

Up-regulated or higher (51):
ADAMTS7 ADCY1 ADCYAP1 ADRA1A AIMP2 ALPL ANGPTL2 ASAP2 ATXN10 BATF C11orf71 CA14 CA4 CACNG4 CALU CARMIL1 CCDC59 CFH CHD8 COL10A1 CORIN CSGALNACT2 DDX28 DPM2 ELAC2
EYA2 GLRA2 GTF2E2 GYG2 HDAC6 HNRNPA3 IL16 INVS ITGA2B ITGB2 KCND3 KIF5C LMO4 NRIP3 PAX8 PGGT1B PPP2R5C PRCP PRKX RAD50 RNF34 SFI1 SLC30A3 STX1A UTP14A
ZKSCAN5

Down-regulated or lower (37):
- KXD1 (KxDL motif containing 1)
- INPP1 (inositol polyphosphate-1-phosphatase)
- SNHG20 (small nucleolar RNA host gene 20)
- AAGAB (alpha and gamma adaptin binding protein)
- INF2 (inverted formin 2)
- IGHM (immunoglobulin heavy constant mu)
- AKR1C1 (aldo-keto reductase family 1 member C1)
- ICMT (isoprenylcysteine carboxyl methyltransferase)
- HFE (homeostatic iron regulator)
- MTCL1 (microtubule crosslinking factor 1)
- MCTP1 (multiple C2 and transmembrane domain containing 1)
- NUBP2 (NUBP iron-sulfur cluster assembly factor 2, cytosolic)
- PUM2 (pumilio RNA binding family member 2)
- TMEM109 (transmembrane protein 109)
- SEC63 (SEC63 protein translocation regulator)
- ANK2 (ankyrin 2)
- ZNF586 (zinc finger protein 586)
- HSPH1 (heat shock protein family H (Hsp110) member 1)
- ABR (ABR activator of RhoGEF and GTPase)
- IFI44L (interferon induced protein 44 like)
- PRR5 (proline rich 5)
- ABCG1 (ATP binding cassette subfamily G member 1)
- GNAS (GNAS complex locus)
- ALDH6A1 (aldehyde dehydrogenase 6 family member A1)
- IGFBP3 (insulin like growth factor binding protein 3)
- EML3 (EMAP like 3)
- BABAM2 (BRISC and BRCA1 A complex member 2)
- DNAH3 (dynein axonemal heavy chain 3)
- CENPC (centromere protein C)
- ACAA1 (acetyl-CoA acyltransferase 1)
- MELK (maternal embryonic leucine zipper kinase)
- RFC2 (replication factor C subunit 2)
- EDNRB (endothelin receptor type B)
- IDH2 (isocitrate dehydrogenase (NADP(+)) 2)
- DOCK6 (dedicator of cytokinesis 6)
- CHM (CHM Rab escort protein)
- C3 (complement C3)
